Stat1 Expressing Ifi6 Vector GSE105771 1
Homo sapiens, Enrichr library RNAseq Automatic GEO Signatures Human

Study: GSE105771
Set type: genes differentially expressed between conditions of a GEO RNA-seq study

Up-regulated or higher (250):
AK5, FAM120A, ULK4P1, RP11-326C3.16, LHFPL5, EPB41L4A, TAS2R15P, TP53TG3D, PRDM1, NCALD, ROMO1, AC017081.1, SLC7A6OS, ANKRD37, BMS1P15, YIPF2, LSMEM1, CATSPERH, PTHLH, SPACA6, MTRNR2L8, SNRPGP2, CYP27B1, TMED6, RP11-411B6.6,
ZBTB46, FRG1DP, ZNF662, TRHDE, FTSJ1, MARVELD3, H2BC9, TAF1D, SAMD11, UQCRQ, HCG27, DLX6, BCL11A, SDR39U1, H4C14, LDHAP5, LRRC39, HSPD1P18, SP140, INSYN2A, RASSF9, WT1, NPHP3-ACAD11, TAMM41, GCNA,
AC104534.3, RHEBP2, ETFB, AMY2B, MSTN, RAB6D, GEMIN7, RTL8A, H3-5, PID1, KIR3DX1, UBE2NL, RP11-9J18.1, PLPP2, MTND1P23, TMEM255B, PPM1N, BFSP1, SNX15, RAB11B, NALF1, PMS2P7, NDUFB1, FLRT3, CLDN22,
UPK3BL1, RAB4B, IFI6, AC009060.1, HHIP, PRDM5, ID1, KRT34, RP5-1028K7.3, TRIM15, DLL3, H4C9, LGR4, PCNPP1, EPHA3, DYNLT2, HOXA4, RP11-55J15.2, CFTR, COL13A1, HMGN5, NLRC4, GOLGA8A, IP6K2, RP11-295P9.13,
ANK3, RNF44, PRDM10, SATB1, HMGB1P5, SBDSP1, SERTAD1, TMEM91, GDF9, MACROD1, LRRIQ3, NPM1P33, RPP21, C6orf141, NUDT17, YPEL3, HSP90AB2P, NPIPA2, EFCAB3, CTD-2021K4.1, CCDC150, AMT, SEPTIN7P2, SNRPFP1, COA3,
COPS9, HSPA1B, TMED7-TICAM2, RP11-561B11.2, DNAJC19, MTRNR2L6, GPX1, RPL7P11, CERKL, CCDC81, FAM156B, CH17-260O16.1, CHCHD1, ABT1, ZIC2, GOLGA6L9, TFAP4, ANKRD20A1, TYRP1, MRPL32, RSPH4A, NR2F1, NPIPB6, MTRNR2L12, SGCD,
SLC4A4, YBX3, LAIR1, GNRHR2, RP11-530A18.1, RPS16, PAQR6, ZC3H4, RP3-382I10.7, PABPC1L, NCAM2, H2BC5, CENPS-CORT, NDUFC2, INTS4P1, JPH1, PDIA3P1, PHYH, TMEM200A, AP000769.1, HSPA1A, LRRN1, MT-ND4L, DUSP10, PITX1,
CBX4, SCIMP, N4BP2L1, LUC7L, MTRNR2L1, HEY1, HOXB2, NTNG1, TPTE2P2, S100A6, RASSF1, MRPL20, GNRH1, ZNF177, MT-ATP8, ST13P4, RPL6P27, CCDC91, AC017081.3, ANKRD36B, TCEAL3, EBF1, HNRNPA1P10, ZNF485, RAB40B,
RP11-819M15.2, FTH1P2, RP11-111F5.2, GUSBP5, CNTD1, GS1-114I9.3, FAM81A, MIF, ZBTB12, PCDHGA10, KLHDC1, SIAH2, DNER, VSNL1, HOXD3, RIOK1, DNAAF11, MTCO2P22, HNRNPCP1, L3HYPDH, TCF3, KCNK1, GOLGA8B, NOAZFP, PLCL1,
SLC14A2, OCIAD2, CUL4B, MGP, BAZ2B, RBMX, AHSA2P, TIMM29, IRX3, SKIDA1, UHRF1, PRPF3, SLC25A27, NPIPA1, HOXA5, PCDH19, RP4-734P14.4, MTRNR2L11, AF111168.1, GPM6B, CFAP44, KHDC4, ROBO1, SLC6A15, DIRAS3

Down-regulated or lower (250):
COX6B1, CFL1P3, S100A11, AC026348.1, RP11-438J1.1, RPL36A-HNRNPH2, KIAA1671, RAP1GAP, ATF3, MYL6, MSMP, MYO1D, XKR5, GUSBP9, ARG2, AL135787.1, MGAM2, LRRTM3, RP11-435F17.3, GPC4, TMEM25, RP11-848P1.9, NUTM2B, EFNB3, BANF1,
RPS14, BSCL2, RPSAP8, VCAM1, TPI1P1, RP11-1035H13.3, LRRC8B, MAGEB6, THRB, RPL5P30, RP11-536C10.3, FRS3, HNRNPCL1, RP11-673C5.1, RSAD2, ARL2-SNX15, ESYT3, MFAP5, CH17-385C13.2, DAAM2, ABC13-48559800H2.1, MBP, COL4A4, CIDEB, LIN28A,
APOBEC3G, SERPINF1, MEIS3P1, STYK1, TMEM178B, RPL27, AC021016.7, TIGIT, MEA1, CTD-2514C3.1, CH17-296N19.1, RNF114, SMIM10L2B, SEL1L3, CCDC3, CACNA2D2, CLSTN2, SPSB4, ICAM2, AC012314.5, UBB, GREB1L, HKDC1, PRSS3, AC006449.1,
RASGRP1, MX2, RCN1P2, CARHSP1, AC012314.3, SLC7A2, RP11-550F7.1, EEF1GP1, ACER2, SPCS2P4, KCTD16, GFRA1, RPSAP19, NRK, SEPTIN3, MAP1A, IGFBP5, RP11-166B2.1, SEMA3E, C4A, HPSE, PLCXD2, RP11-863K10.4, CXCR5, FAM3C2P,
DYNLRB1, ARHGEF34P, RPS3, LBH, CHDH, COL8A1, RASSF2, SCN4B, ABCG4, KRABD1, RPSA, FMN1, EEF1A1P38, CIAPIN1, MANBAL, UBA52, RNF167, HPCAL4, PRAF2, HDAC4, RAB6B, MEI4, RPS7, STIMATE-MUSTN1, NUTF2,
LINC00933, CARINH, RNASEK-C17orf49, TRAPPC2L, CYFIP2, THBS4, RPL23A, GCOM1, LOC102723475, RP11-110J1.2, GABARAP, RAB11FIP1, TMEM40, AC012314.4, ANKRD61, PKD1L1, ADAMTS5, FXYD6, MRPL50P2, TMTC1, SHE, LRRC37A6P, RP11-98J23.2, CFAP97D1, TMEM130,
AC013264.1, TRIM61, PIERCE2, RPSAP54, LRRC37A17P, CEACAMP10, CPA4, FKBP9P1, PPM1H, CRYL1, TMT1B, DBNDD2, DHRS4L2, LYPD6B, RPL23AP97, RPS7P14, AIF1L, RIMS3, AC012314.1, FRRS1, UNC13B, SORT1, EEF1A1P6, PHB1P3, ACAN,
COX4I1, RP11-646I6.3, CEACAMP9, RPL32, STPG4, BLOC1S5-TXNDC5, TFCP2L1, CFAP206, RP11-111H13.1, AC012314.2, MRPL40, SERPING1, RPL7AP6, CDHR1, ATOX1, CNTNAP3P2, PNMA2, CORO2A, SNRPD2, ACTBL2, LIMS3, SNX11, RAPH1, MAP2, RPL37P6,
IGFN1, POU5F1, AC012314.6, AGAP10P, RPL15P2, AC068533.7, ST6GAL1, ATP5MC2, RIMS4, ATP5MC1, RP11-723O4.6, ELAPOR1, LAMP3, MAPRE2, POLR2J2, PSMB7, AL031664.1, F8A3, MYLKP1, PFDN1, RP5-850E9.3, GLYATL1P2, FBL, TMSB10, FDPS,
RPS11, SSUH2, DSG2, HNRNPA1L3, GALNT6, CTF1, AC006449.2, CDC42P6, GUSBP2, SPIB, KCNC1, CCDC88B, RPL5P23, KLHDC3, COL4A6, HNRNPKP1, PTAFR, ZNF843, RP11-124L9.6, ZNF556, CD200, RPSAP53, EDARADD, VWA5A, APOBEC3B
